# Tirofiban

Organism: Homo sapiens
Source: Enrichr library Proteomics Drug Atlas 2023
Set type: proteins whose abundance changes after treatment with a compound
Resource: https://www.nature.com/articles/s41587-022-01539-0

Up-regulated or higher (149):
- AAGAB (alpha and gamma adaptin binding protein)
- ABITRAM (actin binding transcription modulator)
- ADAT2 (adenosine deaminase tRNA specific 2)
- ALKBH5 (alkB homolog 5, RNA demethylase)
- AMD1 (adenosylmethionine decarboxylase 1)
- AMPD1 (adenosine monophosphate deaminase 1)
- AMZ2 (archaelysin family metallopeptidase 2)
- APBA3 (amyloid beta precursor protein binding family A member 3)
- ARL15 (ARF like GTPase 15)
- ARL8A (ARF like GTPase 8A)
- ATP6V1F (ATPase H+ transporting V1 subunit F)
- BACH1 (BTB domain and CNC homolog 1)
- BBS2 (Bardet-Biedl syndrome 2)
- BRI3BP (BRI3 binding protein)
- CCDC71 (coiled-coil domain containing 71)
- CCNE1 (cyclin E1)
- CCNE2 (cyclin E2)
- CD58 (CD58 molecule)
- CD99 (CD99 molecule (Xg blood group))
- CEP112 (centrosomal protein 112)
- CEP57 (centrosomal protein 57)
- CETN1 (centrin 1)
- CLCN2 (chloride voltage-gated channel 2)
- CLOCK (clock circadian regulator)
- CLTB (clathrin light chain B)
- DGAT1 (diacylglycerol O-acyltransferase 1)
- DHRS7B (dehydrogenase/reductase 7B)
- DMD (dystrophin)
- DMWD (DM1 locus, WD repeat containing)
- DNAH6 (dynein axonemal heavy chain 6)
- DNASE1L1 (deoxyribonuclease 1 like 1)
- DNM1L (dynamin 1L)
- DSTN (destrin, actin depolymerizing factor)
- DTWD2 (DTW motif tRNA-uridine aminocarboxypropyltransferase 2)
- EEF1A1 (eukaryotic translation elongation factor 1 alpha 1)
- EEF2KMT (eukaryotic elongation factor 2 lysine methyltransferase)
- EIF2B4 (eukaryotic translation initiation factor 2B subunit delta)
- EMC8 (ER membrane protein complex subunit 8)
- ENDOV (endonuclease V)
- ENTPD7 (ectonucleoside triphosphate diphosphohydrolase 7)
- EPHA1 (EPH receptor A1)
- EWSR1 (EWS RNA binding protein 1)
- EYS (EGF-like photoreceptor maintenance factor)
- FBXO17 (F-box protein 17)
- FBXO31 (F-box protein 31)
- FCF1 (FCF1 rRNA-processing protein)
- FCHSD2 (FCH and double SH3 domains 2)
- FCSK (fucose kinase)
- FKBP2 (FKBP prolyl isomerase 2)
- FLCN (folliculin)
- FOSL1 (FOS like 1, AP-1 transcription factor subunit)
- FOXC1 (forkhead box C1)
- FRMD6 (FERM domain containing 6)
- FSIP2 (fibrous sheath interacting protein 2)
- GATC (glutamyl-tRNA amidotransferase subunit C)
- GFOD2 (Gfo/Idh/MocA-like oxidoreductase domain containing 2)
- GINS2 (GINS complex subunit 2)
- GPBP1L1 (GC-rich promoter binding protein 1 like 1)
- GPC4 (glypican 4)
- GTF2IRD1 (GTF2I repeat domain containing 1)
- HBA1 (hemoglobin subunit alpha 1)
- HERPUD1 (homocysteine inducible ER protein with ubiquitin like domain 1)
- HLCS (holocarboxylase synthetase)
- HNRNPU (heterogeneous nuclear ribonucleoprotein U)
- HOXA10 (homeobox A10)
- HYLS1 (HYLS1 centriolar and ciliogenesis associated)
- IFT57 (intraflagellar transport 57)
- INO80B (INO80 complex subunit B)
- IP6K2 (inositol hexakisphosphate kinase 2)
- ITPKA (inositol-trisphosphate 3-kinase A)
- KANK1 (KN motif and ankyrin repeat domains 1)
- KBTBD4 (kelch repeat and BTB domain containing 4)
- KCTD21 (potassium channel tetramerization domain containing 21)
- KIAA0586 (KIAA0586)
- KIAA1586 (KIAA1586)
- KIFC3 (kinesin family member C3)
- KLHL21 (kelch like family member 21)
- KLHL8 (kelch like family member 8)
- KSR1 (kinase suppressor of ras 1)
- LEPROTL1 (leptin receptor overlapping transcript like 1)
- LIN37 (lin-37 DREAM MuvB core complex component)
- M1AP (meiosis 1 associated protein)
- MAN2C1 (mannosidase alpha class 2C member 1)
- MCRIP2 (MAPK regulated corepressor interacting protein 2)
- METTL18 (methyltransferase 18, RPL3 N3(tau)-histidine)
- METTL9 (methyltransferase 9, His-X-His N1(pi)-histidine)
- MICB (MHC class I polypeptide-related sequence B)
- MICOS10 (mitochondrial contact site and cristae organizing system subunit 10)
- MITD1 (microtubule interacting and trafficking domain containing 1)
- MLLT10 (MLLT10 histone lysine methyltransferase DOT1L cofactor)
- MRPL33 (mitochondrial ribosomal protein L33)
- MVB12B (multivesicular body subunit 12B)
- MYLK (myosin light chain kinase)
- NDUFS8 (NADH:ubiquinone oxidoreductase core subunit S8)
- NEURL4 (neuralized E3 ubiquitin protein ligase 4)
- NFKBIE (NFKB inhibitor epsilon)
- NLGN2 (neuroligin 2)
- NUSAP1 (nucleolar and spindle associated protein 1)
- OGFOD2 (2-oxoglutarate and iron dependent oxygenase domain containing 2)
- OTUD5 (OTU deubiquitinase 5)
- PAQR4 (progestin and adipoQ receptor family member 4)
- PARD6G (par-6 family cell polarity regulator gamma)
- PDE4B (phosphodiesterase 4B)
- PDE8A (phosphodiesterase 8A)
- PDSS1 (decaprenyl diphosphate synthase subunit 1)
- PHLDB3 (pleckstrin homology like domain family B member 3)
- PIK3C2B (phosphatidylinositol-4-phosphate 3-kinase catalytic subunit type 2 beta)
- PLEC (plectin)
- PLXNA3 (plexin A3)
- POLR2L (RNA polymerase II, I and III subunit L)
- PPP1R2B (PPP1R2 family member B)
- PPP1R37 (protein phosphatase 1 regulatory subunit 37)
- PRXL2C (peroxiredoxin like 2C)
- PTP4A2 (protein tyrosine phosphatase 4A2)
- RASSF8 (Ras association domain family member 8)
- RFTN1 (raftlin, lipid raft linker 1)
- RNF14 (ring finger protein 14)
- RPS27A (ribosomal protein S27a)
- RPS29 (ribosomal protein S29)
- RRAGB (Ras related GTP binding B)
- RTN4RL2 (reticulon 4 receptor like 2)
- RXRG (retinoid X receptor gamma)
- S100PBP (S100P binding protein)
- SARDH (sarcosine dehydrogenase)
- SCAND1 (SCAN domain containing 1)
- SEMA4C (semaphorin 4C)
- SEMG2 (semenogelin 2)
- SERINC1 (serine incorporator 1)
- SERINC5 (serine incorporator 5)
- SH2B1 (SH2B adaptor protein 1)
- SHB (SH2 domain containing adaptor protein B)
- SLC19A1 (solute carrier family 19 member 1)
- SLC38A12 (solute carrier family 38 member 12)
- SOCS2 (suppressor of cytokine signaling 2)
- SPATA2L (spermatogenesis associated 2 like)
- SPC24 (SPC24 component of NDC80 kinetochore complex)
- SPICE1 (spindle and centriole associated protein 1)
- SREBF2 (sterol regulatory element binding transcription factor 2)
- SUCO (SUN domain containing ossification factor)
- SYNE3 (spectrin repeat containing nuclear envelope family member 3)
- TAF1D (TATA-box binding protein associated factor, RNA polymerase I subunit D)
- TCTN2 (tectonic family member 2)
- TNFAIP1 (TNF alpha induced protein 1)
- TNFSF9 (TNF superfamily member 9)
- UBL5 (ubiquitin like 5)
- UFC1 (ubiquitin-fold modifier conjugating enzyme 1)
- USP48 (ubiquitin specific peptidase 48)
- WDR54 (WD repeat domain 54)
- ZNF16 (zinc finger protein 16)

Down-regulated or lower (149):
DMXL1, PPP1R12B, TBC1D7, ACSL6, DALRD3, SIN3B, ABHD4, TINAGL1, MREG, ALG14, VEZF1, TNFRSF10B, SAYSD1, PEX13, PLCH1, SHROOM3, BBS1, TOB2, SLF2, EBAG9, ZNF414, SLC25A36, PIAS3, SLC22A5, ZNF280D,
TFPT, USP27X, PIP, SLC25A29, EVI5, ABAT, ZNF184, ACTBL2, PVR, AZGP1, RAD51B, AMOT, AMOTL2, SS18L1, PES1, NPDC1, RNASET2, FBXL8, RBKS, PRMT6, FUNDC2, RELB, MED30, GATD1, SCRN3,
CIRSR, FAM234B, PCGF3, ATXN7, ARHGAP23, TTLL4, TMEM120B, PPP2R3A, ZFPM1, RAP1B, ITPKC, MLF1, NPEPL1, SLC35C1, EXT1, RNF149, ZNF639, HRH1, AGFG2, MAN2B2, FKBP1A, RAB17, CEP128, YOD1, BCO2,
PPP1R2, PRPF40B, MAD2L1BP, RNFT2, ANKEF1, RBPJL, TXN2, CDC42EP3, SPOP, UBTD1, TRIM44, LMTK2, GPATCH2, BAHCC1, SLC9D1, F8A1, CPPED1, POLR3K, CCDC88C, TRPM1, PKHD1L1, DKK1, MRPL34, PSMB9, KDM4D,
LSM10, MRFAP1, NFKBIA, UIMC1, ARHGAP44, ACY1, TMEM87A, CLCN3, ZNF814, CLN5, LAGE3, VPS37B, TMEM177, SLC2A13, GPATCH2L, TMEM200A, PLEKHM1, MDP1, TDRKH, PIEZO1, MBD4, DUSP3, PICK1, E2F3, STX1A,
BSPRY, C1GALT1, IRF5, SLC39A3, WDR47, SLC9A7, VIM, MICAL2, GALNS, TPM2, BRD10, MAGEA2, TMUB2, CFAP410, MAPK14, MDM4, KMT2B, SLC39A11, B2M, DMTN, GDF15, MSRB2, BLOC1S3, CUL9
